LJP009 PC3 24H-GSK-1059615-0.04
Homo sapiens, Enrichr library LINCS L1000 Chem Pert

Set type: genes differentially expressed after treatment with a drug or compound
Resource: https://clue.io/

Up-regulated or higher (32):
ATP9A BHLHE41 CCN1 CCN2 DKK1 DUSP1 DUSP6 ERBB2 FBXO2 HDAC6 IRS2 ITGB5 JUND KRT19 KRT7 MAFF MAP3K5 NET1 NR2F1 PDLIM5 PIK3IP1 PRSS23 PTN RARRES1 RGS4
SAT1 SGK1 TNFRSF21 TPBG TXNIP WDTC1 XIST

Down-regulated or lower (26):
AOC1, BNIP3, CD24, CREB1, DBI, DDX3Y, EGLN3, EIF1AY, ENPP2, GPI, HILPDA, HTRA1, KIT, KRT23, LRIG1, MAPKAPK3, MATN2, ODC1, PGK1, PLAGL1, RPS5, SERPINE2, SFN, SLC38A1, TFF3,
TOP1
